Organism: Homo sapiens
Source: CM4AI KOLF21J CRISPRi Gene Perturbation Atlas, Harmonizome

Up-regulated genes (237):
ABCA10, ABCA8, ACOT12, ACY3, ADAMTSL3, ADGRE3, ALOX15, AMER3, ANAPC15, ANXA13, APOB, APOBEC3H, APOH, ARFGEF1, ARGFX, ARIH1, ASH1L, ATOH1, ATP1A4, B3GNT9, B9D2, BIRC3, C11orf42, C11orf91, C13orf46,
C15orf62, C8orf74, CARMIL3, CASQ2, CATIP, CCDC122, CCDC124, CCDC13, CCR7, CD3G, CDCP2, CDHR5, CDK16, CEL, CER1, CES1, CFAP206, CH25H, CHD5, CHD9, CHRFAM7A, CHST1, CIMAP1D, CLRN1, CLU,
CMIP, COMP, CRLF2, CTAGE1, CTAGE9, CYP1A1, CYP2C18, CYP2D6, CYP4F12, DDX50, DEFB134, DGCR6, DGKB, DLL4, DNAJB13, DOK2, DUSP29, EFNA2, ELN, ENTPD8, ESPNL, F2, FAM25A, FATE1, FBH1,
FBXO47, FCMR, FGF17, FGF23, FPR1, FRG2C, GBP6, GCSAM, GFY, GJB4, GLOD5, GOLGA7, GPD1, GPR4, GPR78, GSDMA, HEY1, HNF4A, HPX, HSD3B7, HTR4, ICAM2, IER5L, IHO1, IL10RA,
IL17D, IL22RA1, IL33, IZUMO3, KCNA4, KCNE1, KCNJ9, KCNK3, KCNQ4, KDM2A, KIT, KRABD5, KRT12, LGALS2, LILRA6, LIMK1, LMNTD1, LMO2, LRFN1, LRRC73, LRRN4CL, LY6G6D, LY96, LYVE1, LYZL1,
MAB21L1, MAL, MBD1, MEIKIN, MPL, MPP4, MRGPRE, MT1A, MUC16, MUC20, MYORG, NPHS2, NPRL3, NUMBL, OAS2, OR14A16, OR14A2, OR2L5, OR2T8, OR52L1, OR9H1, ORAI3, P2RX7, PAG1, PAGR1,
PBX4, PCDHA1, PCDHA8, PCDHB1, PCDHB10, PCDHB6, PCDHB7, PCK1, PCMT1, PDAP1, PER3, PGA5, PGLYRP2, PHF3, PIMREG, PKD2L1, PLN, POFUT3, PPARGC1B, PPP2R3C, PRICKLE4, PROX2, PSMF1, PTPN22, PURG,
R3HDML, RAB6C, RCVRN, REPIN1, RGS9BP, RNF224, RRP36, RUFY4, RUMY4, RUNX1T1, SCN8A, SCRT2, SEPTIN12, SIRPB2, SLC26A5, SLC2A5, SLC38A8, SLC49A3, SLC6A17, SLC6A2, SLCO2B1, SMCO3, SMTNL1, SNX32, SPACA1,
SPACA3, SPATA2L, SPATA31G1, SPDYC, SPRR1B, SRARP, SREBF2, STRN, SUPT20HL2, TACR2, TAPBPL, TASP1, TBC1D21, TDRD9, TEX101, TGM7, THEMIS, TMEM132C, TMEM212, TMEM235, TMEM255A, TMEM52B, TMOD4, TMPPE, TNIP3,
TNS4, TRAP1, TRIM74, TSPAN8, TTLL8, TUBA3D, URAD, UROC1, VMA12, XYLB, ZNF177, ZNF773

Silenced gene: PLA2G12A
